# BRD-K04853698_LDN-193189_HS578T_3_h_1.11_um

Organism: Homo sapiens
Source: Harmonizome dataset LINCS L1000 CMAP Signatures of Differentially Expressed Genes for Small Molecules
Set type: small molecule perturbation
Association: gene-small molecule associations by differential expression of gene following small molecule perturbation
Measurement: gene expression by L1000 assay

Increased expression (25):
1060P11.3, ADAM10, APOD, BHLHE41, CST1, CTAG2, DHRS2, EMX2, FOXG1, GADD45A, GNAS, H2BC12, HOXB7, JUN, KCNMA1, MAGEA12, MAGEA3, MAGEA6, MAN1A1, MBTPS1, PEG10, PTN, RCAN1, TCN1, WFS1

Decreased expression (53):
ACAT2, ACSL3, AEBP1, ALDH1A3, AQP1, AQP9, ASPN, C1R, C1S, C4BPA, CEBPA, CFH, CHI3L1, COL10A1, COQ8A, CPE, CPM, DDIT4, FHL1, FSTL1, G0S2, GUCY1A1, HMOX1, HSD11B1, ID2,
ID4, IGFBP7, IGKC, IGL, INHBA, JCHAIN, KRT17, LAPTM4B, LUM, MAP7, MXRA5, PCK1, PLA2G2A, PPP1R3C, PRDX2, PYCARD, RARRES2, RGS5, RPS6KA1, SCD, SCGB1A1, SERPINF1, SFRP4, SPARCL1, SULF1,
TCFL5, THBS2, ZW10
